ULK-101_J82
Homo sapiens, Harmonizome dataset Tahoe Therapeutics Tahoe 100M Perturbation Atlas

ULK-101 perturbation in J82 cell line (Tahoe Therapeutics)

Set type: drug perturbation
Association: gene-drug perturbation associations by differential expression of gene following drug perturbation
Measurement: gene expression by RNA-seq

Increased expression (100):
PLOD2, NALF1, FN1, EXT1, IGFBP3, ASPH, GBE1, ENO1, ZSWIM6, ABL2, ERBIN, ASAP1, NAV2, FNDC3B, SLIT2, AKAP12, INTS6, DTNA, CD44, PABPC1, PHACTR1, DST, PICALM, TRIO, LPP,
NEDD4L, AGAP1, CANX, PDLIM5, HSP90AB1, PALM2AKAP2, EGFR, TLE4, LDHA, SMURF2, ZNF432, ETS1, POTEF, ATXN1, VIM, SEMA5A, HSP90AA1, VCL, RAB7A, FNIP1, UACA, HERC4, RND3, PPP1R15A, DCBLD2,
SMYD3, KTN1, HIVEP2, KDM4C, THSD4, SIPA1L3, SPOCK1, GALNT18, ERRFI1, IMMP2L, HSP90B1, TPM4, SRGAP1, RAD51B, MYH9, TEAD1, GOLGB1, NPM1, C6orf62, MACF1, SETX, SDK1, UBAP2, TPM3, PTPN14,
SQSTM1, ABCA1, MSN, RAI14, PCBP2, ACTG1, CUX1, MYO1E, ARIH1, HDAC9, PLSCR1, NDRG1, FHIT, LIMCH1, ABI3BP, SET, VEGFC, MMP12, FAM107B, ACTN1, PRELID2, RUNX1, NAP1L1, NSMCE2, SLC4A7

Decreased expression (100):
- FTL (ferritin light chain)
- HLA-B (major histocompatibility complex, class I, B)
- HSPA5 (heat shock protein family A (Hsp70) member 5)
- MT1X (metallothionein 1X)
- UGCG (UDP-glucose ceramide glucosyltransferase)
- SERPINE1 (serpin family E member 1)
- NAMPT (nicotinamide phosphoribosyltransferase)
- B4GALT5 (beta-1,4-galactosyltransferase 5)
- SLC12A8 (solute carrier family 12 member 8)
- BASP1 (brain abundant membrane attached signal protein 1)
- DEK (DEK proto-oncogene)
- TPT1 (tumor protein, translationally-controlled 1)
- POSTN (periostin)
- ADM (adrenomedullin)
- ANKRD10 (ankyrin repeat domain 10)
- MARCHF6 (membrane associated ring-CH-type finger 6)
- TPD52 (tumor protein D52)
- USP3 (ubiquitin specific peptidase 3)
- SF3B2 (splicing factor 3b subunit 2)
- RPL35A (ribosomal protein L35a)
- TGFB2 (transforming growth factor beta 2)
- NUCKS1 (nuclear casein kinase and cyclin dependent kinase substrate 1)
- PPME1 (protein phosphatase methylesterase 1)
- ARF4 (ARF GTPase 4)
- TUBB (tubulin beta class I)
- SEC61A1 (SEC61 translocon subunit alpha 1)
- RLF (RLF zinc finger)
- MAP4K5 (mitogen-activated protein kinase kinase kinase kinase 5)
- IER3 (immediate early response 3)
- ARFGEF2 (ARF guanine nucleotide exchange factor 2)
- PTMA (prothymosin alpha)
- SULF1 (sulfatase 1)
- HIF1A (hypoxia inducible factor 1 subunit alpha)
- NPEPPS (aminopeptidase puromycin sensitive)
- MARCKS (myristoylated alanine rich protein kinase C substrate)
- KRT18 (keratin 18)
- FAR1 (fatty acyl-CoA reductase 1)
- HLA-C (major histocompatibility complex, class I, C)
- FSTL1 (follistatin like 1)
- IFI6 (interferon alpha inducible protein 6)
- HMGB2 (high mobility group box 2)
- SUCO (SUN domain containing ossification factor)
- MYL12B (myosin light chain 12B)
- CXCL8 (C-X-C motif chemokine ligand 8)
- CAVIN1 (caveolae associated protein 1)
- SERF2 (small EDRK-rich factor 2)
- GNAS (GNAS complex locus)
- SNX4 (sorting nexin 4)
- TPX2 (TPX2 microtubule nucleation factor)
- CSE1L (chromosome segregation 1 like)
- RAB6A (RAB6A, member RAS oncogene family)
- TMEM41B (transmembrane protein 41B)
- SREK1 (splicing regulatory glutamic acid and lysine rich protein 1)
- ATP13A3 (ATPase 13A3)
- NAA50 (N-alpha-acetyltransferase 50, NatE catalytic subunit)
- RBM25 (RNA binding motif protein 25)
- SCFD2 (sec1 family domain containing 2)
- H1-0 (H1.0 linker histone)
- SCD (stearoyl-CoA desaturase)
- ZEB2 (zinc finger E-box binding homeobox 2)
- UFM1 (ubiquitin fold modifier 1)
- CAPZA1 (capping actin protein of muscle Z-line subunit alpha 1)
- GOLT1B (golgi transport 1B)
- HNRNPH1 (heterogeneous nuclear ribonucleoprotein H1)
- RBM39 (RNA binding motif protein 39)
- MIS18BP1 (MIS18 binding protein 1)
- HMGB1 (high mobility group box 1)
- TM9SF2 (transmembrane 9 superfamily member 2)
- AGFG1 (ArfGAP with FG repeats 1)
- PABPN1 (poly(A) binding protein nuclear 1)
- GARS1 (glycyl-tRNA synthetase 1)
- SLC25A36 (solute carrier family 25 member 36)
- THOC2 (THO complex subunit 2)
- RNF144B (ring finger protein 144B)
- RAB18 (RAB18, member RAS oncogene family)
- TOP2A (DNA topoisomerase II alpha)
- MPZL1 (myelin protein zero like 1)
- KLF6 (KLF transcription factor 6)
- BHLHE40 (basic helix-loop-helix family member e40)
- BRIX1 (biogenesis of ribosomes BRX1)
- ANLN (anillin, actin binding protein)
- NOP58 (NOP58 ribonucleoprotein)
- NUP153 (nucleoporin 153)
- NPPB (natriuretic peptide B)
- RNF168 (ring finger protein 168)
- GOLGA4 (golgin A4)
- RUNX2 (RUNX family transcription factor 2)
- OLR1 (oxidized low density lipoprotein receptor 1)
- EIF4A1 (eukaryotic translation initiation factor 4A1)
- EPRS1 (glutamyl-prolyl-tRNA synthetase 1)
- DAB2 (DAB adaptor protein 2)
- DENND4C (DENN domain containing 4C)
- MAP3K2 (mitogen-activated protein kinase kinase kinase 2)
- GLIS3 (GLIS family zinc finger 3)
- TMEM178B (transmembrane protein 178B)
- HP1BP3 (heterochromatin protein 1 binding protein 3)
- GOLGA2 (golgin A2)
- PTP4A2 (protein tyrosine phosphatase 4A2)
- PNISR (PNN interacting serine and arginine rich protein)
- PFN1 (profilin 1)
